Organism: Homo sapiens
Source: Enrichr library HDSigDB Human 2021
Set type: gene signatures collected for Huntington's disease research
Resource: https://www.hdinhd.org/

Genes (669):
RECQL5, FRAT1, MEF2C, H2BC6, TCEAL8, MPP3, TRIT1, SMTNL1, STRN4, RBM14-RBM4, SGCG, DDR1, OPN1MW, USP2, PRRC1, FBXL5, CERT1, LMNA, ANK3, SNX15, MAGIX, GCH1, CHIC2, FHL1, SAT1,
TAS1R1, OSBPL3, SYK, ANXA11, ICMT, MIEF2, FAM171B, FAM53B, INO80, C2CD5, MREG, TTC7A, GSK3B, ARHGAP44, ZFP36L2, USP54, CHFR, ZC3H13, FGD6, PTDSS1, HK2, OR2F2, AMH, PTPRD, OTUD7B,
ZNF641, TEAD4, ACER3, LORICRIN, RAB3GAP2, MTIF3, SLC47A2, SLC44A1, KRTAP3-3, ARMH4, TJAP1, LMOD1, PHYKPL, HOXD8, SERPINB6, NT5C2, GOLT1A, PLA2G10, DGKZ, CFL1, MAP1B, MYF6, MLLT3, SELENOI, SHBG,
SF3A1, KRT39, KLHL30, TMEM62, FEM1C, RNF40, CYP4F3, ST8SIA2, SLC35E4, PDE4D, EIF4E3, MAPK1IP1L, NEK3, TRPM8, AMHR2, SYT9, TFEB, KLHL34, SLBP, TOX3, MRPS5, MAP2K5, TOM1L2, AIG1, SFXN3,
PDLIM2, BCORL1, OSBPL10, SCTR, CACNA2D3, H2AC20, PMS2, TMEM132A, TAT, ELAVL4, CUX2, WIZ, CTNNA3, CLCNKA, SCARB2, ACTN2, FAHD2B, CD177, DICER1, LIPK, ATF3, ATP1B4, SLC47A1, PLA2G12A, CD109,
PIGW, PLEKHA8P1, PLP2, SPTSSA, ABI2, COPRS, EPYC, ATIC, F2R, GRAMD2B, RAN, UBFD1, CDKL2, HGS, CLN6, PLXNA2, NRAP, IFITM1, SCUBE2, MTA3, ATF7IP, GTPBP8, GAS7, COL7A1, MRPS12,
PLEKHA1, PYCARD, GSDME, CNTNAP2, PKIG, KIF22, CKAP5, AP4B1, MRGPRX4, PDXDC2P, HLX, SPAG5, PPP2R5C, HFE, COA4, CCDC171, POP7, PIBF1, NEU2, ASAP2, CLEC16A, ZNF106, VPS45, OTOR, HHIPL1,
NUP58, VLDLR, CATSPER2, H2BC4, MTMR3, CAMK2D, IQCJ-SCHIP1, CD24, H3C2, IGFBP2, VMP1, PACRG, SNAI3, SART1, CLCC1, MRGPRX2, TRAF3, OPN1LW, SLC2A9, SYNPO2, CHRNG, ARPP19, STRCP1, ARIH1, GET4,
IZUMO1R, INCA1, TMEM97, C1GALT1, SLC7A1, DAPK2, CAV3, TCEAL3, COL13A1, TIMM17A, ACSL6, TBC1D16, CLK2, BCDIN3D, PRKCZ, VPS37C, CPD, HSPB7, ACRV1, TMTC1, H2AC4, BPI, KCNQ2, RAB6C, TMEM38B,
PDLIM3, SMC1B, MSANTD3, LHX5, CD8A, HR, H2AC8, TMEM131L, DNAJB5, CD276, OOSP1, RIIAD1, MKNK2, USP30, MLEC, ARRDC4, HAGH, USP13, PEG3, ASH2L, JUNB, ACOT9, RAB6A, CCNE2, CREB3L2,
NAA25, KLHL23, TRUB1, ADAMTS20, TBC1D1, UVRAG, PAQR7, CPNE2, WSB2, SCHIP1, ANKRD61, CRIP3, HSD3B2, ENKUR, RBFOX2, SHISA4, EPN1, CCDC125, WIPI1, SYNC, PPM1K, NSMCE2, KCNC1, GOSR2, SLN,
FAM8A1, PHLDA3, CEND1, ROM1, RBM15, SMTNL2, BIN1, ZC3H3, ABCG8, RAB6D, INTS4, HABP4, H2BC10, KIZ, BCL2, SLC5A8, BHMT2, FOSB, PGPEP1, DCXR, AR, ELK4, PANX1, HPN, SMAD5,
PCIF1, MID1IP1, SAP30, NR6A1, SETD5, TDRP, COPG1, ATP1B2, GDNF, TMEM94, SLC1A1, UBE4B, TAAR7P, H3C13, ST6GALNAC4, SMIM3, POR, MYBPC1, ARAP1, UGGT1, NXN, TEKT1, ANKRD42, ATP9A, ATP1A2,
CBLN2, ABAT, TFIP11, MICAL3, FBXO27, CHURC1-FNTB, H2AC7, RAI14, CMBL, PTPN14, PCDHB5, TLR6, GOLT1B, KRT222, PRL, PIGO, HBEGF, KCNK15, PTX3, TUBB6, NFATC1, GNG2, MIOS, LIFR, USH1C,
MYH8, FBXO8, DPP8, AKAP1, DNAJC16, EPS15, DUSP11, CEACAM21, SUMF1, ANKRD40, CCDC88B, TBCD, UCHL1, SLC39A12, BIRC5, LRRN1, DROSHA, CPSF6, RRP12, IGF2R, ADCY6, ENO2, ADRB1, GTF3C4, CYB5R3,
GAB2, EDA2R, DAPK3, FZD5, BCL7A, RBMX, USP4, DLGAP4, DMRTC1, TBX19, USP28, CHIA, MANEAL, TMEM17, NFIC, AP2A1, UCK2, AHDC1, PRKCI, MYOZ3, RAMP3, MAP3K7CL, TNFRSF12A, TRAM2, NIPSNAP3B,
PIGQ, DOK5, NOX3, MPO, SYNPR, FAM135A, NME5, PCNX1, KCNC4, NOSIP, GCNT2, POPDC3, OPN1MW2, PPARGC1B, HS2ST1, NGFR, CCDC60, FAHD2A, ERFE, FGF6, AQP11, CEACAM16, SRXN1, GAB4, OCIAD1,
TLE4, ERGIC1, FZD1, SRRM2, NCAM1, PPP4R1, BLMH, IFT122, P2RY14, RUSC2, TIMM9, MAN2A2, S100A4, HSPB8, RFX2, SYNPO2L, DYRK1B, TNPO2, STAU2, TFDP2, AZIN1, KANK1, CDC42EP5, METTL1, IRF5,
SPSB1, INPP5F, PRKCA, CHRNA1, HNRNPUL1, SMAD9, OTUB2, TIMP1, SCN3B, FNTB, MYO5A, DCTN1, PLEC, PITX3, PANK2, BTRC, ANKRD1, CXADR, ZNF23, PLEKHF2, TIAM2, KLHL15, FBXL13, SCAF1, NIN,
HOXA1, RSPH1, CALCA, PPP1R1C, EGFR, ZXDC, CLIP1, ABCB8, RHOXF1, TSPAN17, HSD3B1, SPAG17, IRAK2, POU4F1, DMRTC1B, SLC46A3, MYOM1, ARMH3, RHBDL3, RPS6KA3, SF3B2, SLC45A3, GSPT1, SCRIB, PITPNM2,
ITGB1, TNFRSF21, RBM38, H3C14, MLLT11, CLCNKB, TMEM203, GSDMC, DIAPH1, CIPC, DEPP1, DLGAP2, HTR3B, INPPL1, JAK2, H2BC21, SLC23A3, IFITM3, ITPR2, MDGA1, DNAJC18, HSPB3, STRC, HSPA2, CAMK1D,
SLC16A6, MT3, GLDN, CLEC4E, TCEAL5, HCN2, TRIP12, NUS1, BBC3, TAL2, PCBP3, POLA2, PER1, LRP11, SARS2, LANCL1, LZIC, NIPSNAP3A, ATXN2, RBM14, YTHDF2, ABLIM2, KCP, KLK11, CNOT7,
SND1, NAPB, CIRBP, CSTF3, IL13RA2, RAD52, RARB, CLCA4, FBP2, NUDT16, DEFB123, AP1S1, MUSK, MRGPRX3, MORN2, LNX2, GOLGA3, ABCB4, H2BC5, PLEKHA8, GOLGA2, HAVCR1, NT5C3A, RMP64, NUDT18,
MTDH, SIDT2, MVP, FBL, AFMID, SETD1A, SNX13, RGCC, SEMA3F, HMGA1, NCOA6, ITK, UBQLN4, SEC16A, CDKN1A, UBAP2L, GCA, LSG1, HELB, NFATC2, TNFRSF19, MYL4, VKORC1L1, LMCD1, OR2F1,
PGM5, PEMT, DENND5B, MUSTN1, H2BC7, H3C15, PPP1R37, OR10D4P, GCAT, ZNF865, FAHD1, ALOX12, RAPGEF1, H2BC8, SLC38A3, FAM20B, RRAS, DUSP3, TGFB3, KRT77, CLIC3, TUBA4A, SNN, KLF5, SPSB2,
OSBPL6, ADAMTSL5, CA14, ZDHHC4, TBX20, PTPRE, MVD, RETREG1, PRKG1, SLC25A33, ATRIP, MYH1, KCNIP2, USP20, ITGA5, ACTR1B, ARPP21, OPRD1, FRAT2, IFITM2, ANKZF1, CD226, CIMAP3, TINAG, XIRP1,
HDGF, PTPN21, ZC3H6, OR8D4, ASPH, OPN1MW3, RUBCN, PUS1, GPR151, UNC13B, RPL21, TSR2, AKAP6, IMPDH1, PDXDC1, DENND6B, KCNH2, NUDT15, MKRN2

Set: Genes Up-Regulated In Expression In Quadriceps Muscle Of HSALR 20B Myotonic Dystrophy Mice GSE38962
Study: GSE38962
